Gene list: CIDEC
Species: Homo sapiens
Database: Harmonizome dataset CM4AI KOLF21J CRISPRi Gene Perturbation Atlas
Description: cell death-inducing DFFA-like effector c. This gene encodes a member of the cell death-inducing DNA fragmentation factor-like effector family. Members of this family play important roles in apoptosis. The encoded protein promotes lipid droplet formation in adipocytes and may mediate adipocyte apoptosis. This gene is regulated by insulin and its expression is positively correlated with insulin sensitivity. Mutations in this gene may contribute to insulin resistant diabetes. A pseudogene of this gene is located on the short arm of chromosome 3. Alternatively spliced transcript variants that encode different isoforms have been observed for this gene. [provided by RefSeq, Dec 2010] (NCBI Entrez Gene Database, 63924)
Set type: gene perturbation
Association: gene-gene perturbation associations by differential expression of gene A following perturbation of gene B
Measurement: gene expression by RNA-seq

Increased expression (184):
OR4D9, GPR52, KNG1, SLC46A3, BSND, SPINK4, CELA3A, PCDHB9, GRXCR2, AJUBA, MYBPHL, OAS2, LOC390937, HHEX, SYCP2, TSSK6, TMPRSS11F, HLX, LILRA6, TM4SF20, RRAD, GUCY2F, B3GALT2, GNAT3, UMODL1,
RLN3, GTPBP8, MPL, MRC1, ARHGEF15, TRIM73, OR10A4, OR2AG1, EDEM2, PAX8, OPRL1, CIITA, ASPA, MYOM3, THPO, CD48, STYXL2, TLE7, SELE, CES4A, GIPC2, ZG16, CCDC134, LMNTD1, GMCL2,
TRARG1, CIMIP7, MDFIC2, H3C13, CIBAR2, CPHXL, H2BW2, ODAPH, ELOA2, IFIT1B, MED26, DERA, COXFA4L3, UIMC1, GZMA, SETDB1, ZNF575, TACSTD2, AXDND1, MYOC, NPFF, WDR64, LRRN4CL, SOAT2, ASZ1,
GPR132, C9, SAA4, CCR3, OR1R1, GRP, PHOX2A, EMP1, NPBWR1, CPA3, SLC6A12, SERINC4, KLF4, F11, AQP9, BTNL2, GSTT2B, CST9, RAB40A, NIM1K, KCNK3, DYTN, LALBA, ONECUT3, MUCL1,
MUC16, CFB, ZPBP, CNGB1, CXorf58, WNT10B, GPRC6A, FOXF1, GSC2, AKR7A3, OTOP2, NR5A1, TPPP3, EPHA5, PTPN22, EPGN, P2RX6, TAT, SCGB1A1, PRR29, TMPRSS13, SLX1B, CSTF1, SERPINC1, OR51I2,
AMPD1, GALNT5, PASD1, AREG, ZC2HC1B, NPR3, RNASE6, DDX53, GAD2, CCNO, DMRTC1, SLC51B, TECRL, NUTM2D, AOC3, C9orf50, CARNS1, FIGLA, CMPK2, INSC, S100A2, TMEM200C, NWD1, PRMT3, CETN2,
PCDH12, RNF180, NUP62, C2orf72, AP1S3, S100A6, CNBP, CD99L2, VCF1, STX1B, GAMT, THOC7, APOBEC3C, SLCO1B1, FAM185A, IMPG2, USP35, AP3M1, ZNF385B, PARD3, H2BC18, ARSL, FGFR2, MAGT1, DCAF13,
MID1, BICRA, GARNL3, EFNA5, SRP72, SEMA3D, FKBP6, ZNF707, ZNF398

Decreased expression (91):
LCN10, VPREB3, ZNF800, C8orf48, C2orf80, TGM6, NBPF19, ZNF888, C1orf116, FAM167A, DRC3, DDX4, DCST1, SOST, CD164L2, TAL2, CRYGN, CACNA1F, CYP26A1, CDKN2B, RPH3A, LVRN, SERTM1, EMCN, CCDC83,
P2RY2, PLGLB2, ARHGAP20, PLEKHA2, PTPDC1, P2RX2, CPS1, COL9A2, CDH17, PSME3IP1, PRTN3, DEXI, SH2D4B, BDKRB2, MAP3K19, E2F5, ACTL10, PCDHA6, TRIM65, KCNAB1, NLRC5, GPR19, MROH5, THTPA, ANKRD63,
CCDC78, UNC5D, PPP6R2, RADX, TJP1, ARHGDIG, SPCS3, SLC13A5, SCAMP5, OSBPL7, CR2, TM2D2, NFATC1, SEMA7A, YJU2, FAXC, TULP4, RAI2, IRF2BP1, LAMTOR2, C1R, PNMA8C, MAP6, SAP25, CDK11B,
BRPF1, C10orf95, NRCAM, NDNF, APBB2, MROH1, NBR1, KEAP1, TUFM, PAQR6, RANBP10, FUS, LTB4R, KLHL2, TMEM214, REXO1
